Organism: Homo sapiens
Source: Enrichr library LINCS L1000 Chem Pert
Set type: genes differentially expressed after treatment with a drug or compound
Resource: https://clue.io/

Up-regulated or higher (200):
EXOSC8, HCG4B, ANKRD10, ESR1, HNRNPD, TAF4, DCTD, CAPRIN1, PRMT2IP, CPN1, CDK12, SPACA9, NUSAP1, B4GALT7, HTR5A, UBTD1, MPC2, CST8, CDC42, AGRN, PCM1, CTBP1, LAP3, MVB12B, APBB1,
C11orf71, HINT1, OTULINL, AASS, ADCYAP1, BBX, EZH2, KIRREL1, FOSL2, CCND1, UBE2C, CNTN1, HADHA, ADRA2C, ERLIN1, TRAPPC11, HLTF, PRKAG2, MAP4K5, CDH3, KLHL26, CD99, CACNA1D, CPSF4, BRCC3,
GMPPA, HSP90B1, ZNF287, CFH, GON4L, C5, ADAM23, CCT8, ASRGL1, FNBP1, EZH1, ARF4, RBM48, CENPC, CRKL, NREP, CDHR1, BAP1, IKBKE, HSPB1, ARHGEF3, LOC57399, PNMA2, NPRL2, IGHM,
KNL1, PMS2P5, NARS1, GADD45A, REEP5, GUCY1B1, XYLB, PDIA3, GOLGA2, HNRNPA3, ATP11A, FSCN1, POLG2, HLF, BEX4, PPAN, PTMA, TFDP2, CD52, FECH, NOX4, PRCP, AURKA, ACAN, HNRNPAB,
DPM2, ATP5F1D, ANP32A, CALU, HSD17B11, ESD, TCL6, CYP2R1, ANKRA2, COL1A1, UBE3B, DCLK1, AKR1B1, CALM3, CYLD, AP2S1, PKP3, HNF4G, NRL, DUSP3, SMG7-AS1, ALMS1, CAPZA2, COPS7A, FAM169A,
HIGD2A, A4GALT, CCND3, UBQLN2, PWP1, CEP72, ERG, ZNF586, CCDC59, BTD, HFE, KSR1, CDK4, ARHGAP28, ACTG1, TKFC, SH3BP5, APOBEC3B, VCAM1, CAPN11, ETV3, JUN, HSPH1, OAT, GABRB3,
PHGDH, MPIG6B, CNIH3, ATP13A1, CD44, CELSR1, CNMD, FBL, PTK2B, NUDT7, SYK, CAPN10, RITA1, NALF2, AKAP9, CHRNA9, LOXL1, CCL25, CBX3, VWA7, CDH15, BSPRY, CYP1A2, HIGD1B, NTRK2,
JPT2, DDX28, PKIG, DYNLT1, DLG4, IKBKB, DICER1, EPHB2, LRRC14, AKR1C2, HIC2, DERA, RHOV, APEH, ADGRA3, C2orf68, CYP46A1, G6PC2, EDEM3, GLUL, FERRY3, APOBEC3A, XK, AQP1, BFSP2

Down-regulated or lower (212):
BHLHE40, GRIN1, CHL1, DSP, DNAJA2, ADH5, FRAT1, H2AC6, HNRNPL, LRRC41, CRYAB, CD84, GNAT1, ARHGDIB, APAF1, STAT5B, TGFBR2, CCL22, IPO13, CLPP, ANGEL2, AKT1, ANKRD46, COX7B, NT5DC2,
ADO, GMPR2, DNAH3, EVX1, EIF1, PPFIBP2, BLNK, ENOPH1, CRB1, DBN1, GMIP, ERG, COPE, GPATCH3, IPO9, RRN3, RASA1, COPB2, TOX4, CDKN2D, EFNA4, ATP6V1D, CALM1, ADGRE3, ASB1,
JMJD6, TIMM17B, ADAR, TM9SF1, CD68, ZC2HC1C, RPN1, ADCY9, C2CD2, CYP2C9, DAXX, ASCL1, BAD, AGGF1, ARAP3, LHCGR, GNB3, C14orf93, DOT1L, CSGALNACT2, IKBKE, ANAPC5, ASPN, NENF, CDC16,
ANKRD27, CPNE6, CNTNAP1, ACOT7, ETF1, FLAD1, LAMA3, CDKL3, ARL1, ATP8B2, CASKIN2, APRT, CARMIL1, CASK, BMAL1, CAPNS1, ACRV1, DUSP3, CD47, COX7A2, PAICS, AK4, ANKHD1, NFIB, ANK1,
RASGRF1, FOLH1, NRCAM, ASCL3, GABRA5, HROB, ADGRB3, KCNK15, WASF3, CD164, DCAKD, PSMG1, DNASE2, DEGS1, TRAPPC6A, CHKA, AMD1, COL5A1, OXCT1, ARMC8, CNOT4, ALDH6A1, ARPC3, CACNG1, CDH18,
BTN3A1, CTNNA1, BCAR3, DUSP7, CCDC28B, ADAM17, BCL6, ERG28, ELMO1, CACNA1S, ADCK2, GK, ATP2A3, LAGE3, CSPG4, GAD2, ATP6V0A2, AKTIP, EVA1B, CHKB, COL4A6, APPBP2, TEAD3, CDH2, LSR,
CACNA1I, CRY2, ATP5MJ, TRIM2, CD33, IDH3G, HNRNPC, ANXA2P3, CLN3, FRAT2, IFT122, MISP, ART3, BLOC1S1, H2BC5, ADGRA2, DCK, CDKL5, CACNB1, ACTB, H2AC4, GPLD1, NAV2, FMO2, ARHGEF40,
ARTN, ATP5PD, CPNE3, HESX1, ANK2, GRK3, CLEC5A, PCM1, FERMT2, CES3, BCLAF1, ELAVL1, GPM6A, EPB41L1, FGFR1, PTK2, CHIC2, HAUS6, H2AC8, EGFR, IMPG2, GPR161, COA1, CLTB, GNL3L,
CD24, HPCA, PPIA, DENR, PPP1R13B, FPR2, CMPK1, BLMH, GFI1B, ADAM5, FYN, FGF18

Set: CPC006 HCC515 24H-chemistry 2804-10.0
